Gene list: Carboplatin-14 mg/kg in Saline-Rat-Bone marrow-1d
Species: Rattus norvegicus
Database: Enrichr library DrugMatrix
Set type: genes differentially expressed in rat or human cells and tissues after a compound
Resource: https://ntp.niehs.nih.gov/drugmatrix/

Up-regulated or higher (378):
Acp5, Acsl4, Acta1, Acta2, Actr10, Acyp1, Adora3, Akr1a1, Akt1, Alox15, Alox5ap, Ankrd13c, Anxa1, Ap1s2, Apoa1, Arf4, Arhgdib, Arl8a, Arl8b, Arpc1b, Arrb2, Atic, Atosb, Atp1b3, Atp5f1a,
Atp5mc2, Atp5pb, Atp5po, Atp6ap2, Atp6v0b, Atp6v1a, Atp6v1f, Axin1, B3GNT1, Babam2, Bcap31, Bkgd, Bpgm, Bri3, Bst1, Btbd1, Btf3, Bzw2, C17h6orf62-ps1, C18h18orf54, C1qa, C1qb, C1qbp, C1qc, C5ar1,
Ca2, Calm2, Canx, Cavin2, Cbln2, Ccl6, Ccng1, Cd1d1, Cd36, Cd37, Cd44, Cd48, Cd53, Cd63, Cd74, Cdc25b, Cdc42, Cdc50a, Cdca4, Cdkn2c, Ceacam1, Cept1, Cfl1, Chst12, Ciao2b,
Cib1, Cks2, Clcn1, Clta, Cltc, Cmpk1, Cnot10, Cnot7, Cnpy3, Col1a1, Comt, Copa, Copb2, Cotl1, Cox5a, Cox7b, Cpa3, Cpne3, Cr1l, Cs, Csrp1, Cstb, Ctla2a, Ctsd, Ctsh,
Ctss, Ctsz, Cxxc5, Ddx27, Ddx42, Ddx6, Diaph1, Dnaja2, Dnajc8, Dock8, Dstn, Dusp11, Dusp7, Dync1i2, Dynll1, Eef1e1, Emb, Ermp1, Esd, Ethe1, F5, Fam117a, Fam174a, Fam76a, Farsb,
Fcmr, Fcnb, Fech, Fgl2, Fhl1, Flna, G6pd, Gabarap, Galnt2, Gatad1, Gbe1, Gclm, Glod5, Glul, Gmfg, Gp5, Gripap1, Gsap, Gstp1, Gtf2h5, Gyg1, H2ax, Hemgn, HIAT1, Hmbs,
Hmgb2, Hmox1, Hnrnpa1, Hnrnpf, Hnrnpk, Hopx, Hp, Hrg, Hsbp1, Ibsp, Icam1, Id2, Impact, Inpp5b, Irf9, Itgb2, Ivns1abp, Jchain, Kcna2, Kdelr2, Pnp, Kmt2c, Krcc1, Lamp2, Laptm4b,
Larp4b, Lbr, Lcp1, Ldhal1, Lgals3, Lilrb4, LOC100910973, LOC120102456, LOC366772, LOC498277, LOC685548, Lrba, Lsp1, Lyz2, Maf, Mag, Marcks, Mdh2, Mgat3, Mgst1, Mier1, Mknk1, Mmp2, Morc3, Mpst,
Msl1, Mthfd2, Mtpn, Napa, Ndufb10, Ndufb5, Nek9, Nfe2, Cbfb, Ninj1, Nipsnap3a, Nkg7, Nlgn2, Nme1, Nme2, Nnt, Npc2, Nptxr, Npy, Orai1, P4hb, Pabir1, Pacc1, Papola, Pcbp1,
Pdcd6ip, Pdia3, Pdlim1, Peli1, Pgam1, Pgk1, Plac8, Plbd1, Pld2, Plin3, Pon2, Popdc2, Ppif, Ppm1a, Ppp1cb, Ppp2r1b, Prdx2, Prpf39, Prr13, Prr14, Psma1, Psma2, Psma6, Psme1, Psme2,
Ptpa, Ptpn11, Ptprc, Pts, Qki, Rab21, Rab28, Rab5if, Rab6a, Rab8b, Rack1, Ran, Rb1, Rbm18, Rbm3, Rbm39, RGD1561181, Rgs19, Rheb, Rhoa, Rhog, Rilpl2, Rnasek, Rnaset2, Rnf10,
Rnf130, Rnpc3, Rpl10, Rpl10a, Rpl29, Rpl35a, Rps11, Rps17, Rps20, Rps3a, Rps5, Rps6, Rps7-ps20, Rps8, Rpsa, RT1-Da, RT1-DMb, S100a4, S100a9, Scamp2, Scn4a, Sdcbp, Sdf4, Sdhb, Sec11a,
Selenof, Selenop, Selenow, Septin5, Sh3bgrl3, Shprh, Sike1, Skap2, Slc3a2, Slc40a1, Slc4a1, Slc66a3, Smim14, Snrpb, Snrpel1, Snx3, Son, Xdh, Sparc, Spc24, Srgn, Srsf11, Ssr2, Ssx2ip, Stard7,
Stradb, Stx7, Sub1, Swi5, Syne1, Sypl1, Tacr1, Tagln2, Taldo1, Tarbp2, Tceal8, Tfrc, Thada, Timm23, Timm8a1, Tln1, Tmed10, Tmed2, Tmed9, Tmem14c, Tnfsf13, Tomm22, Tpm2, Tpm4, Tpr,
Tpt1, Tram1, Trappc2, Trim5, Tsc22d4, Tspan3, Tspan8, Ttn, Tuba1b, Txn1, Txnip, Tyrobp, Ube2b, Ubl3, Ugp2, Uqcrh, Usp33, Vdac3, Vim, Vmp1, Vwf, Wdr1, Xab2, Ybx3, Yipf4,
Ypel4, Zfp638, Zfx

Down-regulated or lower (222):
Abcb10, Abcb6, Abtb1, Actl6a, Adra1b, Alad, Alas2, Anapc11, Anapc15, Anp32e, Ap2m1, ARD1, Arl4a, Asb6, Atg101, Atp5mc1, Atp5mc3, Atp6v1c1, Bag6, Bap1, Bcas2, Bloc1s2, Bms1, Bnip3l, Brpf1,
Bysl, Calm3, Ccdc47, Cdca8, Cdv3l1, Cmss1, Cnot9, Cnppd1, Cops4, Cops9, Cox17, Crebbp, Creg1, Csde1, Ctdsp1, Ctsf, Cyb561a3, Dapk1, Ddx1, Ddx39a, Dennd4b, Dhrs1, Dkc1, Dus1l, Dusp2,
Dut, Eef1b2, Eif2s1, Eif3g, Eif5, Emc6, Erp29, Etf1, Fam120a, Fancd2, Fbl, Fbxo7, Fbxw11, Fen1, Furin, Gadd45a, Gars1, Gata1, Gda, Gga3, Git2, Gnb1, Gtpbp2, Guk1, H2az2,
Hal, Haus4, Hbs1l, Hdac1, Hipk1, Hk1, Hmgn1, Hnrnpm, Hspa8, Ifrd2, Ip6k1, Isca1, Kansl2, Kat2b, Kat5, Kcnn4, Kel, Kgd4, Khk, Kifc1, Lcn2, Ldha, Lig1, Limd2, LOC312678,
LOC682398, Lsm14a, Lsm8, Lyar, Mbd3, Mcm4, Minpp1, Mmp14, Mpp1, Mrpl28, Mrpl32, Mrpl45, Mrps25, Mrps5, Mrto4, Msrb1, Mvd, Mvk, Mybl2, Nap1l4, Ncaph2, Ncbp1, Ndufaf8, Ndufb8, Nop53,
Npm1, Nprl3, Nsmaf, Nsun2, Nudt16l1, Nup210, Odc1, Pan3, Papss1, Pcsk7, Phb2, Pik3cd, Pmvk, Polr2c, Polr2i, Pom121, Pop7, Ppa1, Ppie, Ppp1r18, Ppp1r9b, Prc1, Prcc, Prelid1, Prg2,
Prpf3, Prpf4b, Prph, Psmb3, Psmb7, Psmc4, Psmd13, Psmd4, Psmd5, Psme4, Ptp4a3, Ptpn18, Puf60, Rassf5, Rbm10, Rexo2, Rnpep, Rnps1, Rpl12, Rpl23, Rpl39, Rpl6, Rps15, Rps19, Rrm1,
Rsad2, Sae1, Samm50, Sdf2l1, Serbp1, Sert1, Sf3b2, Slpi, Smad5, Smco4, Smox, Srd5a3, Srsf3, Srsf5, Stmp1, Suds3, Sumo3, Syk, Synj1, Syvn1, Tardbp, Tbca, Tbce, Tcof1, Tcp1,
Tmcc2, Tmem11, Tmem134, Tmem256, Tmpo, Tnpo3, Top1, Trak2, Trim28, Triobp, Trnt1, Tubb4b, Ubl4a, Ubqln4, Use1, Vps4a, Wbp2, Xpo7, Ypel3, Ythdf1, Zbtb7a, Zdhhc16
